Organism: Homo sapiens
Source: Enrichr library LINCS L1000 Chem Pert
Set type: genes differentially expressed after treatment with a drug or compound
Resource: https://clue.io/

Up-regulated or higher (95):
ACSM3 ADCY1 AHNAK ALDH6A1 ANXA4 BCL6 BPTF C1RL CAPN1 CAPN3 CCNG2 CDKN1B CDKN1C CFB CORO1B CPD CPNE1 CSAD CTDSP2 CTH DDIT4 DEFB1 DEPTOR EIF4B ELF3
ERBB3 FAM13A FXR1 FXYD3 GAA GRB7 H2AC6 HBP1 HNRNPA1 IFITM1 IGBP1 KAT6B KLHL24 LCN2 LEF1 MAGEA3 MAGEA6 MBNL2 MEIS1 MME MTUS1 MVP MXI1 N4BP2L2 NBR1
NEAT1 NMRK1 NOP53 NOTCH2NLA NUPR1 OGT ORAI3 OSBPL1A PBLD PCK2 PCMTD2 PDCD6 PDZK1IP1 PHGDH PNRC1 POLR1D RABGAP1L SAT1 SCGB2A1 SCNN1A SEC31A SEZ6L2 SFRP1 SH3YL1 SLC25A36
SLC35E2B SNHG32 SPDEF STXBP2 TMEM63A TOB1 TOM1L1 TPP1 TRIB2 TRIM2 TSC22D1 TSC22D3 TSPAN4 TXNIP UPF3A VPS13C WIPI1 ZKSCAN1 ZMYM2 ZNF451

Down-regulated or lower (100):
- LIPG (lipase G, endothelial type)
- DTL (denticleless E3 ubiquitin protein ligase adapter)
- MSMO1 (methylsterol monooxygenase 1)
- TIMP3 (TIMP metallopeptidase inhibitor 3)
- MGP (matrix Gla protein)
- HSPH1 (heat shock protein family H (Hsp110) member 1)
- LAGE3 (L antigen family member 3)
- LMNB1 (lamin B1)
- PLEK2 (pleckstrin 2)
- CDC42 (cell division cycle 42)
- POLE2 (DNA polymerase epsilon 2, accessory subunit)
- SFN (stratifin)
- THBS1 (thrombospondin 1)
- MCM4 (minichromosome maintenance complex component 4)
- EFNB2 (ephrin B2)
- TNFRSF11B (TNF receptor superfamily member 11b)
- CHPT1 (choline phosphotransferase 1)
- BIRC5 (baculoviral IAP repeat containing 5)
- SNRNP25 (small nuclear ribonucleoprotein U11/U12 subunit 25)
- FASTKD5 (FASTK mitochondrial RNA regulator 5)
- GJA1 (gap junction protein alpha 1)
- TUBG1 (tubulin gamma 1)
- MYBL2 (MYB proto-oncogene like 2)
- GINS2 (GINS complex subunit 2)
- CCN1 (cellular communication network factor 1)
- SKP2 (S-phase kinase associated protein 2)
- CCNE2 (cyclin E2)
- FN1 (fibronectin 1)
- MAOB (monoamine oxidase B)
- ARHGDIB (Rho GDP dissociation inhibitor beta)
- MAD2L1 (mitotic arrest deficient 2 like 1)
- EIF4E (eukaryotic translation initiation factor 4E)
- GLIPR1 (GLI pathogenesis related 1)
- PBK (PDZ binding kinase)
- TMEM97 (transmembrane protein 97)
- EGR2 (early growth response 2)
- ATAD2 (ATPase family AAA domain containing 2)
- CCND1 (cyclin D1)
- GCLM (glutamate-cysteine ligase modifier subunit)
- TPM1 (tropomyosin 1)
- DNAJC9 (DnaJ heat shock protein family (Hsp40) member C9)
- CDC25A (cell division cycle 25A)
- EGR3 (early growth response 3)
- SERPINE1 (serpin family E member 1)
- ABAT (4-aminobutyrate aminotransferase)
- FABP7 (fatty acid binding protein 7)
- TUBB4B (tubulin beta 4B class IVb)
- PTPRE (protein tyrosine phosphatase receptor type E)
- DCK (deoxycytidine kinase)
- SIVA1 (SIVA1 apoptosis inducing factor)
- CORO1A (coronin 1A)
- PNP (purine nucleoside phosphorylase)
- IGFBP2 (insulin like growth factor binding protein 2)
- FEN1 (flap structure-specific endonuclease 1)
- POLR3K (RNA polymerase III subunit K)
- CCL2 (C-C motif chemokine ligand 2)
- MCM10 (minichromosome maintenance 10 replication initiation factor)
- CDK1 (cyclin dependent kinase 1)
- HLA-B (major histocompatibility complex, class I, B)
- SDF2L1 (stromal cell derived factor 2 like 1)
- GBP1 (guanylate binding protein 1)
- BAG3 (BAG cochaperone 3)
- PPIC (peptidylprolyl isomerase C)
- TUBA4A (tubulin alpha 4a)
- FOS (Fos proto-oncogene, AP-1 transcription factor subunit)
- IL6ST (interleukin 6 cytokine family signal transducer)
- RRM2 (ribonucleotide reductase regulatory subunit M2)
- DUSP2 (dual specificity phosphatase 2)
- H2AX (H2A.X variant histone)
- HACD3 (3-hydroxyacyl-CoA dehydratase 3)
- HSPA8 (heat shock protein family A (Hsp70) member 8)
- SDC2 (syndecan 2)
- CYP1B1 (cytochrome P450 family 1 subfamily B member 1)
- CXCL8 (C-X-C motif chemokine ligand 8)
- IL13RA2 (interleukin 13 receptor subunit alpha 2)
- INHBA (inhibin subunit beta A)
- GPX3 (glutathione peroxidase 3)
- ELOVL6 (ELOVL fatty acid elongase 6)
- LMO3 (LIM domain only 3)
- JAG1 (jagged canonical Notch ligand 1)
- CCNA2 (cyclin A2)
- LUM (lumican)
- TENT5A (terminal nucleotidyltransferase 5A)
- UBE2S (ubiquitin conjugating enzyme E2 S)
- ME1 (malic enzyme 1)
- CCN2 (cellular communication network factor 2)
- HPGD (15-hydroxyprostaglandin dehydrogenase)
- EZH2 (enhancer of zeste 2 polycomb repressive complex 2 subunit)
- ARPC5 (actin related protein 2/3 complex subunit 5)
- PLPP3 (phospholipid phosphatase 3)
- HOPX (HOP homeobox)
- BMP2 (bone morphogenetic protein 2)
- SLC5A6 (solute carrier family 5 member 6)
- POSTN (periostin)
- TAGLN (transgelin)
- AK1 (adenylate kinase 1)
- CDC6 (cell division cycle 6)
- CRLF1 (cytokine receptor like factor 1)
- C3orf52 (chromosome 3 open reading frame 52)
- TUBB3 (tubulin beta 3 class III)

Gene set: LJP005 SKBR3 24H-pelitinib-1.11
